# Rna-Sequencing Regenerating Lacrimal Glands GSE99093 1

Organism: Mus musculus
Source: Enrichr library RNAseq Automatic GEO Signatures Mouse
Set type: genes differentially expressed between conditions of a GEO RNA-seq study

Up-regulated or higher (250):
1700003E16Rik 1810018F18Rik 1810062G17Rik 2610008E11Rik Aagab Abhd16a Abhd17c Acot4 Acsf2 Adgrg1 Adm Adm2 Agfg2 Agl Ago4 Akap5 Amer1 Ankrd22 Arhgap24 Arrdc5 Asb3 Ascl2 Atosa Bcorl1 Bend5
Bglap2 Brsk2 Bsn Calcoco1 Camsap3 Cand2 Cbx4 Ccdc13 Ccdc17 Ccdc177 Ccdc63 Ccdc9b Ccser2 Cdc42bpg Cdc42ep5 Cecr2 Chac1 Chd2 Chrm1 Cirbp Cldn23 Coq8a Cpeb3 Ctnnal1 Cxxc4
D630039A03Rik Dach1 Dcdc2a Dcun1d4 Ddit4 Dexi Dhrs3 Dlg3 Dock1 Dock3 Dpy19l3 Dyrk2 Ect2l Ehbp1 Eif4ebp2 Eml5 Erbb3 Exph5 Extl1 Fam171a2 Fance Fermt1 Fgf16 Fhdc1 Fn3k
Foxc1 Frat1 Frmd4b Fzd10 Gm10912 Gm12693 Gm44429 Gm4767 Gm8116 Gprc5c Gramd4 Grb7 Grhl1 H1f0 H1f4 H2bc6 Hnrnpul1 Id4 Ift56 Ighv7-3 Igkv4-61 Igkv4-68 Il36rn Intu Irak2
Irx3 Izumo4 Jmjd1c Jup Kcns1 Kctd7 Kdm5b Kiss1r Klhdc8a Klhl12 Klhl23 Krt23 Lad1 Lrfn1 Lrig2 Lrig3 Lsm14b Ly6g6d Maco1 Map3k4 Map3k9 Mblac2 Mcidas Mcph1 Mecom
Mfsd8 Mical2 Mindy1 Mllt10 Mpg Mrgpre Mtmr12 Mtss2 Mycl Nanp Nek4 Nherf2 Myc Nr2c2 Nr3c2 Oard1 Ofd1 Osbpl10 Otx1 Pacsin3 Parp16 Patj Pck2 Pcyt1b Peli1
Pex26 Pex5 Phlpp1 Plaat3 Plekha4 Poll Ppfibp1 Proc Pstpip2 Ptprg Ptprk R3hdm2 Rabep2 Rapgefl1 Rbm47 Reln Reps1 Rhbdd1 Rora Rreb1 Rtn4r Runx1t1 Sack1b Scap Sdr39u1
Sertad2 Sesn3 Sfmbt2 Siglec15 Sirt4 Six2 Six5 Slc16a10 Slc22a15 Slc23a1 Slc25a26 Slc37a4 Slc6a9 Slc9a7 Slitrk6 Smtn Spag17 Spata13 Spata7 Spg11 St6galnac1 Stk24 Supt3 Susd4 Sv2b
Syngr1 Sytl1 Sytl3 Tango6 Tcf7l1 Tcp11l2 Tet3 Tfap4 Tgm5 Tiam1 Tmem35a Tmem54 Tmem8b Tnk2 Tnks Tollip Tomm34 Tor4a Tppp Traf3ip2 Trim62 Trim68 Triobp Trp53bp2 Trp53i11
Trp53rkb Trpv6 Tspan15 Ttc8 Tuba5-ps Tulp4 Ube2e2 Ube2g1 Ucma Unc5a Usf1 Usf3 Zc3h6 Zdhhc19 Zfp185 Zfp217 Zfp282 Zfp316 Zfp362 Zfp395 Zfp503 Zfp775 Zfp955b Zfpm1 Zmynd8

Down-regulated or lower (250):
Acap1 Ackr3 Ackr5 Acta2 Adap2 Adgrd1 Agtr1a Ahctf1 Ahcyl Ahnak Ahsa1 Akirin1 Anxa2 Ap1m1 Ap2m1 Arap1 Arf2 Arrdc3 Atp6ap2 Avpi1 Axl Banp Baz1a Baz1b BC037034
Bicd2 Bub3 C1qb C1qc C1s1 C3 Cacna1d Cacybp Calcrl Calr3 Cavin1 Cbx5 Ccdc86 Ccl11 Ccl24 Cd109 Cd209g Cd34 Cdc42ep2 Cdc7 Cdca4 Cfl1 Chst15 Clp1 Cmklr1
Col27a1 Coq10b Coro2a Cpap Creld1 Crlf1 Cse1l Csf1r Ctsb Cttnbp2nl Cyp4b1 Cyp4f16 D5Ertd579e Dbi Dclre1c Dcps Dnajc13 Dpy19l1 Dtymk Dusp16 Dusp3 Ehd2 Eif1b Eml4 Enkd1
Erhrt-ps Ermp1 Esr1 Etv3 Fabp4 Fbl Fcgrt Fez2 Fkbp1b Fkbp9 Fn1 Fstl1 Gas7 Gfpt2 Gimap5 Gins1 Gja5 Gm12751 Gm12918 Gm13461 Gm15459 Gm7336 Gmfg Gmnn Gna12
Gng10 Gpr137 Grap Grb2 Gucd1 Hirip3 Hivep2 Hnrnpc Hnrnpul2 Hsp90aa1 Hspa8 Hspd1 Hspe1 Hsph1 Idh1 Iffo2 Ifi205 Ifi30 Ifngr1 Ift43 Ilf2 Ints2 Kctd20 Klf4 Klhl28
Kpna2 Ldha Lipe Lmnb2 Lsm10 Lsp1 Lyz2 Manba Map3k6 Mat2a Max Mcm4 Mcm7 Mcur1 Medag Metrnl Mex3c Mis12 Misp Mob3a Mrc1 Mrpl33 Mtr Myl6 Nacc1
Nfe2l2 Nfya Nhp2 Nipa2 Nubp2 Oat Pask Paxip1 Pcna Pcsk7 Pfkp Pgk1 Phf6 Pid1 Piga Plcb1 Plin4 Pole4 Polr1e Prim1 Prkab2 Prkar1a Prkcd Prpf3 Rab35
Radil Ranbp1 Rasgrp2 Rassf2 Rbl1 Rbm14 Rcsd1 Rel Rfc2 Rock2 Rrm1 S100a10 Sac3d1 Sap30 Sarnp Sema3a Sephs2 Septin5 Serpinh1 Sh3tc1 Shank3 Skil Slc11a2 Slc15a4 Slc16a1
Slc20a1 Slc35b4 Slc43a3 Slc8a1 Slco2b1 Smc1a Smc2 Smoc1 Snrpb Snrpd1 Snrpd3 Snrpf Sptan1 Ssh2 Stip1 Stk17b Susd1 Suv39h2 Taf5 Tcim Tes Thoc6 Tie1 Tiprl Tjap1
Tle1 Tmem185b Tmsb4x Topbp1 Tpm4 Tppp3 Tra2a Trim35 Trmt1l Tspyl1 Tuba1a Tuba1b Tubb5 U2af1 Urb2 Utp20 Vim Vps29 Wipf1 Ywhag Ywhah Zfp251 Zfp553 Zfp747 Zw10

Study: GSE99093
